Baf Yields Intra-Complex Lethalities GSE108388 11
Homo sapiens, Enrichr library RNAseq Automatic GEO Signatures Human

Study: GSE108388
Set type: genes differentially expressed between conditions of a GEO RNA-seq study

Up-regulated or higher (250):
ACSL3, ADAMTS12, ADAMTS9, ADM2, AFAP1L1, AKR1C3, ALDH1L1, ALPL, ALX4, APELA, APOC1, ARHGAP6, ATP1B2, ATP2A3, ATP8A1, ATP8A2, AXL, BAALC, BCHE, BMP3, C12orf57, C14orf132, C1QL1, C1QL4, C3orf80,
CADM1, CAPN5, CCKBR, CD200, CD24, CD302, CDYL, CERS1, CFAP20DC, CGNL1, CGREF1, CH17-472G23.2, CHAC1, CHI3L2, CHMP4C, CHRNA3, CIMAP3, CITED4, CNTFR, COL11A1, COTL1, CRACD, CRACR2B, CROT, CTD-2311M21.2,
CTH, CTSB, CTSF, CXXC5, CYP1A1, DDX39B, DKK3, DLX4, DMBX1, DMD, DMKN, DNAJC6, DOK7, DPYSL3, DSG2, DTX1, EFHD1, EIF4EBP1, ELK3, EPB41L4B, EPHA10, EPHB6, ETS1, EYA1, FAM162B,
FBLIM1, FBXL16, FBXO17, FUCA2, FUZ, GABRQ, GALNT5, GATA5, GIPC3, GJA1, GLB1L3, GLP1R, GNAO1, GNG11, GPR27, GPX3, GPX4, GREM2, GRIA2, GSTP1, GUCA1A, HAND2, HOOK1, HOXB4, HOXB9,
HOXC10, HOXC13, HOXC4, HOXC9, HPCAL4, IFI27L2, IGSF3, IGSF8, IL17D, IL6R, IQGAP2, IRX2-DT, ITGA6, JAKMIP1, JAKMIP3, JPH3, KALRN, KCNMB4, KCNQ1, KIF17, KIF1A, KIF21B, KIF5A, KLC3, LAMA2,
LRRC4B, MACROH2A2, MEIOC, MICB, MIMS2, MME, MMP15, MMP25, MOCOS, MRC2, MSL3B, MYOM1, NALF1, NAP1L2, NCCRP1, NFKBIL1, NKX2-1, NME3, NOVA2, NQO1, NRCAM, NTN4, OLFM1, OSBPL10, OTULINL,
P2RY1, PAK3, PAQR7, PARD6A, PAX2, PCK2, PDE10A, PDK4, PDLIM2, PIK3CD, PIPOX, PLAAT3, PLCG2, PLD5, PLEKHB1, PLEKHD1, PLXND1, PNMA6A, PNPLA3, PPP1R16B, PRAME, PRDM16, PREX1, PRPH, PRSS23,
PRXL2A, PTH1R, PTPRF, PTPRU, QSOX1, RAC3, RAP1GAP2, RASEF, RASGEF1A, RASSF2, RBM47, RBP1, RCN3, REEP1, RET, RGCC, RGS14, RHOD, RIMS2, RIMS3, ROBO1, ROR2, RP1-258N20.3, RPS6KA2, RTL8A,
SACK1G, SBK1, SCAMP5, SEC11A, SEL1L3, SELENOM, SEPHS2, SEPTIN3, SERPINB9, SERTM1, SEZ6L2, SFRP1, SFTA3, SH2D4A, SH3PXD2A, SHANK1, SHROOM1, SLC17A5, SLIT1, SLIT2, SLITRK3, SOX1, ST6GAL1, STAC, SVIL,
SYT17, TAFA5, TCEAL2, TCF12, TCF15, TDO2, TENT5A, TESK2, TMEM130, TMEM200B, TMEM47, TMEM54, TRABD2A, TRPC4, UTRN, VAT1, WIPF1, WNT3, WSB2, WWOX, ZFP90, ZNF214, ZNF280C, ZNF544, ZNF788P

Down-regulated or lower (250):
TBX3, EFS, ELK4, ATAD1, TRMT9B, PGM5, NMI, FAM227A, SYDE1, IL12RB2, LRFN5, VSNL1, PRPF3, XXBAC-BCX105G6.12, KCNJ3, TRO, ZNF804A, ZFYVE27, MLXIP, TMX4, CEP83, ZNF529, FHIT, RHOU, ZIC5,
KLHL13, NOC3L, FXN, SERHL2, S100A6, ZP3, FOXD3, HECTD2, NRXN1, MALRD1, EHD3, GADL1, EPHX2, SAFB2, CACNA1I, HOXA7, KLLN, RELN, PRLR, TATDN2, SLC10A2, PNN, DDX55, ZNF605, ENG,
STAG1, FUT9, GRHL1, SRD5A3, IAH1, ATRIP, ZFR2, RP11-141O19.1, ZMYND10, CDR1, KHDC4, PRSS35, PCSK5, FAIM, ZNF302, LIMD1, NUAK2, PUS1, PLPPR5, LMO3, NOP2, TENM1, MBD1, SLC12A3, SRPX2,
IPO13, DCAF12L2, NUDT4, ZNF566, PTENP1, GATA2, MET, SRSF11, AFF2, MFAP2, AGAP10P, ZNF841, PLCB1, SLC22A5, CHD3, TFPI2, PITX2, DLX5, ZNF28, MTRNR2L8, SLC43A3, ACTG2, CMTR2, CSMD3, PAPSS2,
MYH3, PLCXD1, TNMD, PTEN, RAB32, HOXD13, ME1, FASTKD2, SCN9A, ZNF440, LRRTM3, LGALS8, TCEAL8, DYNC1I1, NINL, ZNF471, ZNF385D, ZNF711, SNAPC4, KCNE3, AMH, EBF1, ZNF548, COL14A1, PAQR3,
GRIK2, TPBG, BTBD3, BMP2, PIGG, EN1, RNPC3, ARHGAP36, GABRA5, DDN, ZNF530, GAP43, RTL8B, SH2D2A, DNAJC2, DDR2, CNTNAP2, CSRP1, CEP164, PTPN3, ID2, HACD4, CENPVL1, RBM5, LYL1,
GCNT4, MRPS6, RAB36, DGKE, POF1B, CPNE8, OSTF1, RSBN1L, ZNF121, GATM, RDH13, NMNAT2, ZNF614, ZNF665, MTRNR2L12, NRG1, SLC17A9, ZNF730, FZD1, CCNE2, ARHGAP4, APOBEC3C, KLHL15, ADPRH, PLAAT5,
KIFAP3, ALDH1A2, PLXNC1, ANKLE1, ABCC5, AMMECR1, CYB5D1, SATB1, GNB3, SAMD5, ANXA1, ETS2, ZNF329, ZNF284, TCEAL9, ZNF391, DACT1, L3HYPDH, NEXMIF, AHI1, NOG, MTRNR2L4, SYTL4, TAFA4, OAS2,
DPY19L2P2, SYT11, SLC5A3, FABP5, CCNQ, TMTC2, ADAMTSL1, UQCC1, PRSS12, VIT, PGR, FABP5P7, LDLRAD2, WIPF3, COL19A1, SLC7A3, BHLHE22, ZNF227, SMG1P1, PCDH17, TMX3, THOC1, ZWINT, PXDN, AP000347.2,
ARHGEF34P, MYO5C, ZNF180, CLCN2, LAMA3, GABPB2, ASPNAT, EXOG, WDFY2, SLC39A8, PTPRN2, SNX19, MLF1, TAL1, FZD10, LAYN, PRRX1, IFI16, CAV1, SARM1, IRAK3, ANKRD18A, PPP6R1, MYBPC1, ZNF562
